Organism: Mus musculus
Source: Enrichr library RNAseq Automatic GEO Signatures Mouse
Set type: genes differentially expressed between conditions of a GEO RNA-seq study

Up-regulated or higher (250):
2410002F23Rik, Abca1, Abca17, Acaca, Acly, Acot9, Adap2, Adck2, Adgre1, Adora3, AF529169, Ahi1, Akap12, Als2cl, Ang, Apaf1, App, Arhgef1, Dok1, Asap3, Asl, Asxl1, Atg16l2, Atosb, Atp6-ps,
AW551984, Baiap3, Brca2, C1qa, Cacna1b, Calcr, Card9, Casp8, Ccdc183, Ccl21f, Ccl6, Cd180, Cd300c2, Cdh13, Cfap300, Cfap43, Cfap46, Cfap65, Chaf1a, Chd4, Chodl, Cmip, Cntln, Crocc2, Csf1r,
Csf3r, Csrp2, Cstf1, Ctsc, Ctsd, Cx3cr1, Cyth4, Dcaf12l2, Dcbld1, Dcdc2c, Dhcr24, Dlx6, Dmap1, Dnah2, Dnah3, Dnase2a, Dnhd1, Drc12, Dvl3, Dyrk1a, Ecel1, Ehhadh, Elfn1, Epha10, Fbrs,
Fbxw10, Fchsd2, Fdft1, Fdps, Fermt3, Fgd2, Fkbp15, Frat1, Frs2, Fuom, Gadl1, Galns, Gen1, Gfap, Git2, Gli1, Glp1r, Gm10778, Gm20716, Gm3020, Gm9830, Gna15, Gpr34, Gramd2a, Greb1l,
Grin2d, Grn, Gsdmd, Gtf2ird1, Havcr2, Hcn3, Hdac7, Hexb, Hk2, Hpgds, Hsd17b7, Hvcn1, Idua, Igsf10, Inpp5d, Islr2, Itih3, Kmt2d, Knstrn, Lacc1, Lama5, Laptm5, Ldlr, Lhx8, Limd2,
Lnx2, Lpcat2, Lpl, Ltbp2, Mak16, Mamdc2, Map6, Marchf10, Mavs, Mblac2, Mc3r, Mcm3, Meis3, Mfsd11, Mlxipl, Mov10, Ms4a6b, Naga, Nav1, Nckap1l, Ndnf, Nfam1, Nkain3, Nos1, Nrros,
Nsd1, Nsdhl, Omd, P2ry13, Paf1, Pald1, Pan3, Pde11a, Pde2a, Pear1, Peg10, Pelp1, Piezo1, Pipox, Plxna1, Plxnb2, Pnma3, Pofut1, Pola2, Ppfia4, Prlr, Prrg4, Ptprc, Ptrh2, Pwwp4b,
Pyroxd1, Pyroxd2, Rab27a, Rad51ap1, Rad54l2, Rarres2, Rassf7, Rbm33, Rdh11, Rftn1, Rgsl1, Rmi2, Rnase4, Ror1, Rps27a-ps3, Runx1, Scpep1, Sec24b, Seh1l, Sema4a, Sla, Sgpl1, Sh3tc1, Siglech, Slc37a2,
Slc7a8, Slco2b1, Slit1, Smad2, Smpdl3b, Smtnl2, Snx30, Acat2, Sox1, Spaca6, Spag5, Spata13, Spsb2, Sqle, Srcap, Ssh1, Stard4, Taf6l, Tbc1d31, Tbc1d8, Thy1, Timeless, Tlr9, Tmem160, Tnip2,
Togaram2, Tro, Ttll3, Ttll4, Ttll8, Ttr, Tuba1c, Tulp3, Ubp1, Ugt1a7c, Ulk4, Unc13d, Vasn, Vegfd, Vip, Vmac, Vsir, Vwa5b1, Vwa5b2, Wdfy4, Wdr81, Zcchc12, Zfp277, Zfp963, Zmiz1

Down-regulated or lower (250):
1700066M21Rik, 3110070M22Rik, 5830417I10Rik, Abhd12b, Abhd3, Acadl, Adamts19, Adarb1, Adk, Adnp, Adprm, Adrb1, Ahcyl1, AI464131, Akap19, Aldh5a1, Alyref2, Amd1, Amot, Amotl2, Apln, Aplp2, Arap2, Asrgl1, Atp2a2,
Atrnl1, B230217C12Rik, Bcas1, Btbd3, Bzw1, Ca2, Calm3, Ccdc191, Ccng1, Ccng2, Cd6, Cdkn1b, Cdkn2aip, Cdr2, Cep19, Cep20, Chchd3, Chrdl1, Ciao1, Cln5, Cort, Cox7a2, Cplx1, Cpox, Cript,
Crot, Cyp4f15, Dazl, Dbt, Dexi, Dffa, Dhx29, Diras2, Dnajc15, Dnal4, Dpy19l1, Dusp1, Dusp3, Dusp6, Dynll2, Eef1akmt1, Eeig1, Efcab14, Efhd1, Egr1, Eloc, Elovl2, Enpp4, Hlf, Epop,
Ermn, Etv1, Extl2, Fam163a, Fam234a, Fam32a, Fam3c, Fam81a, Fbxo3, Fez2, Fggy, Fndc4, Fndc5, Folh1, Fos, Fosb, Gabra1, Gatd3a, Rgs16, Gemin8, Ghitm, Gm14419, Gm5884, Gm6565, Gm9797,
Gnl1, Golim4, Golph3, Gpm6b, Gpr156, Gpr37, Gpr4, Gprc5b, Grm3, Grtp1, H2az2, Hax1, Hbegf, Hcn2, Irak2, Kcnc2, Kcng4, Kcnj16, Kif5a, Kif5b, Kif5c, Kirrel2, Krt80, Lef1, Lhx2,
Lrp11, Lrrtm1, Luzp1, Luzp2, Fez1, Map1lc3b, Map4, Lpcat4, Med10, Mmgt1, Mpc1, Mro, mt-Atp6, Mturn, Mtus1, Myl4, Myom3, Mzt1, Mzt2, Nacc2, Napepld, Nat8, Nat9, Ncald, Ndrg2,
Ndrg3, Ndufa7, Ndufa9, Ndufaf1, Nefh, Nefm, Npas4, Nptn, Nrarp, Ntn4, Ntng1, Nxph2, Nxt2, Osbpl1a, Pank1, Patj, Pcp4l1, Pdp1, Phyh, Pla2g7, Plcb4, Plekhg1, Plekhm2, Plpp7, Pnp2,
Pon2, Ppp1r15a, Ppp1r3d, Ppp2cb, Ppp2r5c, Prdx2, Prkcd, Prxl2b, Ptgfrn, Pthlh, Ptn, Ptpn9, Ptprd, Pvalb, Pyurf, Qdpr, Rab11b-ps2, Rad51c, Ramp3, Rap1gds1, Rapgef4, Rell2, Rgs2, Rhobtb2, Rnf13,
Rnf141, Rora, Rpe65, Rph3al, Rspry1, S100a13, S1pr1, Scd2, Scrn3, Scrt1, Sec61g, Sema3e, Sema7a, Septin7, Sertad1, Sgpp2, Shox2, Slc1a2, Slc25a25, Slc6a11, Slco2a1, Smdt1, Sms, Sparcl1, Spock3,
Sptssb, St3gal4, Stox1, Sult4a1, Synpo2, Tbc1d30, Tekt5, Tmeff1, Tmem202, Tmsb15l, Tmt1a, Ubl4a, Ubqln1, Vcl, Vma21, Vti1a, Wdr55, Wnt9b, Xrcc4, Zcchc10, Zfp146, Zfp365, Zfp658, Zfp820, Zfp968-ps

Gene set: Cytoskeletal Pathological Evolution App23 GSE80465 1
Study: GSE80465
